CPC004 HA1E 6H-penitrem a-10.0
Homo sapiens, Enrichr library LINCS L1000 Chem Pert

Set type: genes differentially expressed after treatment with a drug or compound
Resource: https://clue.io/

Up-regulated or higher (63):
ABCA6, ADH5, ALDH18A1, ANK2, API5, ARFGAP1, ASMT, ASRGL1, C2CD5, C5, CACYBP, CBLL1, CD4, CDH3, CDHR1, CEP76, COL8A2, CPSF4, CTRB2, CYP2E1, CYP2W1, DYNC2LI1, EPOR, EPS8, ERLIN1,
ETAA1, FSCN1, GNL3L, GRID2, GYS1, HSD17B11, IMPG1, INO80B, IPO9, ITGA4, ITGB3, KAZN, KRIT1, MVB12B, NAXD, NOLC1, NOTCH1, NPBWR2, NR2F6, NRG1, OSBPL7, PMP22, PMS2P5, PNLIPRP2, PPP2R5D,
PRPF18, PTK2B, RBM15B, SNCA, ST3GAL6, TAPBPL, TRIM13, UBE2C, UBQLN2, UBR7, WSB1, XRCC4, ZBTB3

Down-regulated or lower (25):
HBS1L, CNOT4, ARFIP1, ZNF451, ASPH, BLK, ATP2B1, SPAG7, APBB2, CCDC40, GOLGB1, GORASP2, ANKRD1, BUB1B, COX6A1, AMBN, ABHD2, ARID1A, GNA15, ANO10, CCDC33, ASB4, BMAL1, ATP2B2, DGKE
